Genes Down-Regulated In Striatum Of HdhQ175 Mice GSE89505
Homo sapiens, Enrichr library HDSigDB Human 2021

Study: GSE89505
Set type: gene signatures collected for Huntington's disease research
Resource: https://www.hdinhd.org/

Genes (1652):
DYSF, TMEM121B, DLG4, PLK2, MYO5C, NTAQ1, MATN3, LRRK2, SLC25A37, SORCS2, APOL6, FANCB, PDE6G, MYLK3, TMEM200B, ZNF136, SBK1, DNAI4, KCNH5, TEX22, CTLA4, C2CD4C, IP6K3, ALDOC, JCAD,
ANKRD13B, ANKRD63, BORA, UGT1A4, ABCC12, OBSCN, RSPO1, CRABP2, PSG3, TMEM236, HAS3, EGR3, SYNPR, MYO1A, PLA2G3, HJV, CLEC1B, PDIA5, NIT2, PITPNM3, UTP14C, CATSPERZ, ARHGEF39, FAM241A, CA2,
HPS1, IGSF9B, OPRK1, ERC2, TTLL3, HTR1D, ZSWIM6, ATP2B1, SMIM5, HECW2, IL10RA, NRARP, SH3RF2, PRSS23, PCP4, FBXL16, C7, TBX6, SAMD1, SLC5A7, GSTM5, MTTP, CRLF2, CNTNAP3, RGS2,
RIC8B, RAB40A, KCNT1, MYH6, CENPW, MALAT1, FAM117A, IL22RA1, C4A, FBXW12, ARC, CAV3, DUSP14, PKHD1L1, KAZN, MUSK, MUC2, AKAP5, PRX, FCHO1, MUC3A, DIRAS2, SDF2L1, NR4A2, POLN,
C8orf44-SGK3, EPOP, DNAAF11, ERVFRD-1, SYCP2, GRM4, WNT16, CIART, EGR2, RHCG, BMP2, SEC14L2, CYP2F1, DUSP6, SRPX, OSCAR, SPTBN5, ETV5, COL6A5, CIMAP1A, CCDC187, HSH2D, ZFYVE28, DIO2, CHGB,
SEMA7A, TDRP, CYP2A13, MASP2, ARPP19, MAFA, POU2F2, KCNQ2, ASS1, DDN, CD59, RASD1, CHST4, PTMS, SHISAL2A, ALPK3, IVNS1ABP, FAM43A, AMY2B, INSL5, ADAM1A, SH3BGRL2, C4BPA, PRSS33, DEGS1,
FASTKD5, MGAT4B, CCDC42, FNBP1L, HS3ST3B1, DND1, DRD2, PDE1B, IQGAP2, GPR153, HBEGF, SLC1A5, CACNG1, CITED4, MAPK12, NGFR, NMRK2, RERG, KERA, GSTA1, RFC5, PLG, PRRT3, IRGC, MAL,
GSG1L, CRYM, TPBGL, RSPH10B, CHN1, KCNJ2, SYNGR4, AVPR2, ANO2, NGEF, SPO11, NRGN, ADRA2B, HOMER1, TEAD3, TMEM140, NAT2, CDC25B, SOWAHA, LAMA3, SAA1, MYOT, MAST3, PANTR1, RTN4R,
CLK4, DGUOK, ATP6V1C2, SRRT, SRF, TIPARP, CYP2R1, ZNF333, PPP3CA, PER2, WNT10B, MSH5, BAIAP2L2, SYCE1L, PGLYRP1, PRKCB, CAMK4, PTK2B, SLC10A4, RNF166, RAB40AL, TRMT9B, PPP1CA, WFIKKN1, BATF3,
FABP4, NAT1, DNAJC7, MSANTD1, INSYN1, PLK1, ROBO3, ETNPPL, PSG6, TBC1D2, CTTNBP2, PCARE, ARG2, KLF9, SPEG, EML5, SYNDIG1L, CRIP2, GPR88, FAM90A20, OAS1, JAML, HIPK4, PTK6, WHR1,
SCNN1G, PLEKHN1, XKR8, GALNT12, RAMP1, CNTNAP3B, COQ10B, SOWAHB, BLVRB, SMARCD3, GADD45G, APOLD1, PKHD1, RAVER2, SFTPC, LYNX1-SLURP2, AKT2, CPLX3, GPR26, DZIP1L, BTG2, VIPR1, PPTC7, BNIP5, PTTG1IP,
MYO15B, PCSK9, NPHP4, KITLG, GAS2L2, SYNE1, MYBL2, YJEFN3, GRIPAP1, PGAP3, TMEM114, NRG4, COL20A1, DMPK, ADRA2C, NTSR2, CCKBR, AGMAT, ZBTB46, CYP27B1, GALNT17, DGKZ, MEI1, PPP1R2P1, CRACDL,
CD4, HIF3A, CHRDL2, SPMAP2, GPAT2, ELMOD1, SEPTIN11, SAMD15, CCR6, LRRC26, CES5A, RBP4, GPR158, SMIM3, SUN2, GSDME, COL15A1, STRA6LP, KCNAB1, MANSC4, ESPN, CEACAM6, CYP4F2, IQUB, OTOF,
GIPC2, SGK3, PRR33, CFAP74, CCDC188, LRRC37A2, PGAM2, MYH7, GBA2, FXYD5, FPR1, SLC41A1, ESPNL, AMT, CHAT, SLC6A6, COL26A1, CMYA5, PSORS1C2, PTPN7, CAMK2A, CYP2D7, ABCG2, PER3, ACY1,
DLEC1, PPP1R9A, RASSF3, ASB11, CEACAM21, MYO3B, WNK4, PIK3C2B, PCP4L1, S100A10, SLC43A1, MXD1, FRAT2, TBC1D30, SMIM35, PMCH, KLF16, SCN2B, YPEL2, CACNB3, NUMB, FCRLA, ANXA10, LMO1, ABCC8,
ANKK1, TRPV6, IL2RB, MCHR1, MAPK4, CYTIP, NLRP6, ANKRD33B, RFLNB, SMG5, TMT1A, SMURF1, BANK1, MPZL3, TTLL11, DRD4, SAP25, ICAM5, AMY2A, SVIL, FAM186B, FBLN5, TRIM9, TGFBR3L, SIPA1L1,
MOBP, ASB2, LRRTM1, KCNK13, FAM90A16, CDH13, TRPC3, OVCA2, CROCC, ERF, MCMDC2, OTULINL, TMEM61, JAG1, MYO15A, SPOCK3, HEY1, KREMEN1, KRT72, FAM90A10, TSC22D3, P3H3, CABP4, VTI1B, STC1,
SPRR1B, NOXRED1, MORC2, SYNPO2, ADAM8, KDM7A, PAPLN, LYNX1, FOXR2, CATSPERG, FZD2, MYH1, SHISA7, PTTG1IP2, FAM78A, ACE, AGTR1, FAM90A22, HEMK1, MEI4, FAM163A, TMEM94, ST8SIA2, COL6A4P2, PPARG,
RPS6KA5, ZFPM1, AVPI1, GBX1, COL6A4P1, DGKB, SLC28A1, MGP, PRRT4, ATRAID, HRH3, RARB, SHKBP1, LRRC1, FAM228A, SPATA21, CLSPN, FBLIM1, LAT, FARP2, ABHD14A, LY6D, HES3, NAIP, MARVELD3,
RTP1, SLC39A5, PPP2R2A, FAM163B, KCTD1, FAM90A2P, SLC25A34, MAS1, PLAG1, GRAP2, CA11, ADGRF2P, GP1BB, PDZD2, TRIM72, GDNF, SBSN, KIF17, IFI27L1, PLK5, TRIM40, ARR3, TYRO3, SOCS2, DRD5,
PIPOX, FMO2, NEXN, CLEC18B, LRRC74B, VWA7, DKK2, GFRA2, DHRS3, RHBDL3, CCNG2, ITGA10, TMEM52, GUCY2D, PLIN1, ARRDC3, ADAM1B, PCDHB5, CHRNA6, MYH13, CYP2A6, FAM20A, FAM90A27P, HRAS, LYRM7,
FATE1, IGHG2, KIRREL2, KCNJ4, GRIK2, DLGAP3, SLC38A8, HTR3A, MYRIP, AVIL, CACNG3, SH2D6, LCA5L, CPNE5, ITGA8, TMEM240, CRIP3, SH2D5, ESYT3, FAM90A18, NECAB2, PTPN5, BMP7, LIME1, KRT9,
NPY, CBR1, DNAJC2, SLC9A4, PRIMA1, CARTPT, ZGLP1, WDR54, ASIC4, TRAF5, LRRC37A3, ACTA1, CRHBP, NPR1, JSRP1, GSTM1, DEGS2, TIAM2, HEPH, PLIN4, ODF4, TSPAN11, TRIM54, ELAPOR1, LRG1,
RSPO4, KIF27, RRAGD, KCNQ5, AMY1A, NR1D1, TNNC1, LRATD2, AMZ1, GASK1B, SAXO1, FHIT, CYP8B1, KRT17, CYP4F3, P2RY4, MYCN, NHP2, TBC1D10C, SLC23A3, NUPR1, CNR1, SLC22A3, ZBTB16, IGHM,
KDM3A, PDE10A, GLUL, GALR2, ZMAT4, ASPRV1, VEGFD, CDC42EP3, ABI1, GDPD5, CORO2A, TNNI2, MXD3, XDH, HEBP1, INHBA, CCDC121, ZSWIM5, ITPR3, PMP22, FCN1, KYAT3, NOD2, PLCXD1, CYP2A7,
CASP6, RASL10A, NXPH3, FGL1, ZMYND8, ATXN1, NMB, VTCN1, KASH5, NAA40, HS3ST4, TFR2, MDFIC2, MPL, IDO1, GPR6, DRC11L, CNST, TNFRSF8, GLP2R, PHEX, IFI27L2, SERPIND1, KLHL17, NETO2,
CEACAM5, SHISA6, ROR1, UTP14A, CLDN15, MAP6D1, PPP1R9B, FNDC8, DEPP1, DGLUCY, B3GNT2, AMY1B, RAP1GAP, GIMAP5, NDFIP2, TRH, CRYBG3, MT1X, FA2H, SLC47A2, OSBPL8, DEPTOR, KIAA1549L, RHOBTB2, SLC24A4,
GRM3, CDH4, PRR15L, PCK1, SSBP4, CLCN1, FBXL21P, LRRC32, CYP2T1P, EPYC, PMP2, ZNF541, BBS2, GRM5, RCN1, PKP1, FAM90A7, CYP2F2P, SERPINB6, CEACAM7, BAIAP2, DMTN, MSMO1, AMH, TRPC6,
PLEKHA5, VSX2, RYR2, LGALS4, DOK4, TMEM158, C4B_2, MMP21, SDS, SYT12, AKAP9, CES1, RGS11, GPD1, TMEM40, OR51E2, TNS2, CRYBA2, PHACTR1, JUNB, RNR2, CLK1, PSG7, FSTL4, DRD1,
C1QTNF5, COL6A1, PHOX2A, MAJIN, TIMP4, PRODH, CASQ2, CFAP57, LENEP, NTRK1, GPR139, RASGEF1A, FOXG1, GPR55, PPP1R12C, IKZF3, NNAT, GLT8D2, RAB25, TMEM116, SPA17, NHSL2, INPP5J, MPRIP, FAM90A12,
CEACAM1, NIBAN3, GPR63, SLC25A25, CLDN22, TTC8, ASPHD2, GAREM1, KCNIP2, KCNA5, DOK3, AFF3, MYL4, TMEM44, KCNIP3, SLC25A33, TPST1, FZD10-AS1, SLC1A2, LIN7B, WDR86, PLEKHG5, PLEKHG4, PARS2, ARID3B,
SLC16A6, ASB9, PHF11, SERINC2, BSPRY, LRRC10B, FAM90A8, BCR, MDK, MUC19, CD6, OR52W1, MMEL1, CX3CL1, TRARG1, MC4R, STOX1, SYTL5, PTGIS, SPATA13, NPPC, U2AF1L4, PSG9, CD38, CYP4F12,
CACNA2D3, CCM2, STK32C, RNF144A, GDPD3, NR4A1, ABLIM2, CCND2, TMOD1, PPP1R14D, CCNYL3, OVGP1, SP110, NUP35, COL23A1, ERMAP, CNKSR2, AMY1C, CRISPLD1, CD72, IGFBP4, FCN2, CAMK2B, CPA4, LRTM1,
PITPNM2, SLC9A3, USP28, SNTB2, DMKN, TLE2, CPT1B, AK8, ADTRP, DDX11, HSD3B1, MGAT5B, CA7, GDF10, VIP, NPTX2, MYH7B, SYTL1, PAPOLB, GABRD, ADAMTS18, NRN1L, ACTN1, CUTC, RBM12B,
TRAIP, HS3ST3A1, PENK, ZBTB8A, CTXN1, NAT8B, UGT1A3, CABP7, DDX11L8, IGSF9, BSPH1, CHRNB3, ITGA11, CFAP47, CFP, WNT5B, DEFB1, BRMS1, PMEPA1, CD300LG, PPIL6, RBFOX1, SEZ6, ZDHHC18, DUSP1,
PMCHL2, SULT1A4, DEFB115, CCN4, SRM, FAM90A14, IMPG2, POU3F1, SLC24A2, MYOD1, ERFE, GSTA3, SPINT4, CHRNA4, RIN1, KDM4B, SEPTIN5, ADGRF4, GLI3, RNF112, LDHD, DPF1, FUT2BP, AOC2, PIWIL2,
TACR1, LRRC37A, GRAMD2A, SLC27A5, MN1, MFGE8, TPM1, PWWP2B, BTBD16, AHNAK, RPS6KA4, HTR2A, TBC1D4, ACKR2, CLDN24, DCAF17, DDIT4L, CRYBG2, SLC17A9, GMPR, MYO5B, SRGAP1, GRIN2C, CDC50CP, RILP,
DUSP13B, NPTX1, NFATC2, SFRP5, KRT10, TNFRSF10D, TMEM82, INPPL1, PCSK2, SGK1, XKRX, TAGLN, MSLNL, DLX6, GCNT2, CCDC88C, FHIP2B, SERPINB1, CDKN1A, ZNF706, DUSP18, MLLT6, FPR2, KRT80, PYCR1,
PELI2, ITGA9, CDH24, UBTF, CES1P1, PAQR5, PSG1, IGHG1, BHMT2, COX4I2, MYO18A, PDXK, MNMIP1, RGS14, ZNF180, TSKS, MYBPC1, RSPH10B2, THRSP, GPRIN3, RNF150, PLXND1, KIAA1671, LMO2, CAMKK2,
QRFPR, EPHX1, CDK17, GFY, KLK6, FBLN1, RNF207, DCLK3, ATOH8, RHO, LSM7, KRTCAP3, RARRES1, AGFG2, IL17RC, DUSP12, PTCH2, CLDN3, ZP1, SLC9A2, NPAS2, RBCK1, CA9, SLC4A4, ACTN2,
CHRM4, CEP128, DHDH, WNT8B, GSTA5, INKA2, SH3BP1, TCAP, SLC39A2, SULT1A2, APOC3, ASIC3, AGBL2, ANGPTL2, FAM90A13, KCNS3, DPY19L3, ZNF354A, SERPINA9, CCNYL2, SLC5A4, SLMAP, CD164L2, RAB40B, P2RX3,
C4B, FAM90A24, LRTM2, RAMP3, STK32A, SNTG2, CISH, SLCO2A1, PHYHIP, PRSS53, SPATA2L, COCH, PKD2L1, ALOX12B, NECAB1, TNFRSF25, MISP, ZNRF1, NDRG2, KCNH4, PPP4R4, GPX6, ISYNA1, MAP3K6, STAB2,
TMEM191C, FGF16, SLC6A16, HPN, CA12, PRKAG2, DGAT2L6, TBXT, NPC1L1, GNMT, SRPK1, DNASE1L2, RAB15, TMEM14A, IFI27, MYT1L, SPATA3, RCVRN, OACYLP, ISM1, TNFRSF4, ZNF365, NANOS1, AP1G2, MFSD2B,
CD209, DMP1, CARNS1, FAM184B, CHST1, TAF4, FSTL3, ACVR1C, PPP1R1B, MFRP, SLC30A2, GNG7, SHB, TMEM191B, IL33, SBK3, IQCM, ITGA5, AREL1, RPS18, SELENOV, NPAS4, EFHD1, RAD54B, KCNK4,
PSG8, ADGRA2, REC8, SPRY2, INTS7, SIRT7, YBX2, PDYN, PAPOLA, MCF2L, SPINK5, SCX, SOHLH1, TMPRSS9, ANKRD35, NEDD4L, CD7, PPP1R16B, ZKSCAN4, SYT2, AJAP1, LTBP2, HVCN1, SAXO4, CNTN5,
KCTD17, ECEL1, SLC16A9, TRAT1, CCDC92B, PODN, LPCAT4, TCF7, GNB5, CCN2, SULT1A1, PSG4, OR4D1, DBP, TTC7A, AOC1, KLHDC7A, MOCOS, SCARA3, TEF, TLE6, CFAP300, SLC4A11, VRK1, TMPRSS4,
ITGAL, ADORA2A, NMNAT3, TDRD1, IGHG3, LPCAT2BP, ADAM12, IL11RA, OPRD1, UPK1A, PERM1, FOXP1, DAGLA, THSD4, PLET1, CRH, ARID3C, CLDN6, SLC15A1, CNGA2, SMPD3, SLC47A1, MYO1B, VRTN, MPZ,
S1PR1, FFAR3, RBKS, ATP10A, DLGAP2, DCLK1, PRSS22, MUC6, FAM90A15, KCNA4, CETN4P, EPOR, AP1S1, RETN, HPCA, GRM1, ANKRD22, CCNA2, NHLRC4, FIBCD1, INSIG1, FAM90A23, FXYD3, RPL3L, RXRG,
USP2, ZBTB10, NPHS1, ZBTB17, FOXO1, ZKSCAN3, HRK, FUT7, MPPE1, ANKRD23, CYP11A1, PROSER2, THEM6, NRTN, NRG2, CBR3, P4HA1, NRM, KIF23, XRRA1, HTT, SLA2, HTRA4, WFS1, FAM90A1,
TPM2, GGA2, KNSTRN, OR2Y1, BCL11B, SYT9, PLXDC1, GPR3, ANKRD53, PORCN, UPB1, CCNO, LIMD2, FAM90A26, ACVRL1, TLCD3A, ID4, RREB1, DCDC2B, GUCY2C, ACRBP, PDZD7, HTR4, OAF, SLC8A2,
SDR9C7, GUCA1B, CYP4F11, DLX6-AS1, C1QTNF12, STK26, FLRT3, TNFRSF10C, TESC, MBTPS1, BBC3, TSPAN2, CPN1, IGFN1, SLC9A5, MAFF, ARHGAP27, NIN, C2CD5, MCTP1, CDK5R2, NOX1, SPRR1A, FGGY, ITIH3,
TTYH1, CDIPTOSP, IGFBP5, TRIM11, PLCB1, DUSP11, DUSP2, INMT, UGT1A6, SRMS, CLEC18A, FSBP, PXDN, NKX3-1, BAZ1A, CLDN11, MYO7B, FGF17, NEUROG3, CACNB2, RAB40C, VDR, URAHP, NAT8, KCNH3,
NPL, ZBTB18, FST, PTCD1, RASL11B, MTCL1, SACK1A, TNFRSF10B, CIITA, GSTA2, PPP1R2, ITPKA, TSBP1, RASL10B, CNTNAP3C, FUT2, WIPF3, SYT10, RTL1, KALRN, PER1, FAM186A, DCDC2C, DRAM1, RGS12,
FAM107A, PLCH2, GPM6B, IGSF21, NPSR1, FRAT1, PTPRVP, TMPRSS6, CEBPA, CAP1, IGHG4, SIK1, TNFSF13, WNT9A, POPDC2, INF2, MELK, HRC, DNAH1, CACNA1E, SH3PXD2A, AGAP2, FAM90A9, HMCN2, B4GALT2,
CDK3, HTRA1, DSPP, DNAJC8, CAMKK1, CCDC134, PNP, NTNG2, MYH2, FOSL2, ARHGAP10, DPYS, HTR1B, SCN4B, GALNT18, CLEC10A, CELF5, HLF, UGT1A5, SCUBE1, FANCD2, SULT2A1, EXTL1, FOSL1, SLC8A3,
MMP23B, CYLD, CAMKV, EIF4EBP3, IPPK, MYBPC3, CHRM1, ODAD4, SPTBN2, OTOP2, RYR3, RGS9, FPR3, PEX5L, AQP7P3, SFN, AQP7, ZCWPW1, FMNL1, TH, CPNE9, KCTD16, ARHGEF18, CDH9, SNAI3,
ADAMTS3, BHLHE40, CNTN4, MUC3B, CCER1, SHCBP1L, SDK2, TGM4, MT2A, TPO, SH3BGRL3, PNPLA1, LGALS7, LCAT, TRIB1, S100A3, STAC3, ARPP21, DLK2, TRIP6, AOAH, PRSS41, PSTPIP2, TRANK1, RHOT2,
SHISA2, GSC2, SSTR5, IL20RA, CCL25, KLF2, GXYLT2, HAO1, ITPR1, PPP1R1A, SPINT1, RGS20, PDE7B, PATL2, CYP2D6, PMCHL1, STRN, EPGN, PDP1, SSC5D, KCNK2, GPR42, DIO3, CCDC88B, ATP2B2,
SEC14L1, ZNF385B, AQP7B, GJB6, SORBS2, FAM90A19, CA3, KLHL34, TMC4, OXT, SATL1, RYR1, NWD2, PRKD1, GRM2, IER5, PTGES3L, N4BP3, DGAT2, KCNA10, LYZL4, CAMK1G, AKAP14, SPOCD1, CST6,
FOS, RFX2, ARL4D, ADAMTS13, SHANK3, TECTB, ATL2, LGALS7B, LPAR2, ANKS1B, CYP46A1, METTL17, BNIPL, RUNDC1, GPCPD1, TRIB3, NEK2, PRLHR, NLRP10, SLC60A2, DDIT4, LINGO3, TNNI3, SEC14L3, PTHLH,
AGO4, CFAP92, RGS7BP, DSG1, COX7B2, ICE1, LZTS3, SYNE4, IER5L, IL36G, KCNK5, RPS6KL1, NAB2, KATNAL2, KLHL40, PPP1R2B, SCN11A, HSD3B2, PSD, NPTXR, EGR1, RASGRP2, NT5E, SPATA19, CNTNAP1,
SPEM1, PLB1, KRT222, NLRC3, IMPG1, DERL3, FAM90A5, NEU2, MIR155HG, AVP, GRIFIN, ARMH2, SLC34A1, SEMA5B, AGER, EVA1A, SAA2, UBE2G2, SMARCD1, FGF3, HSPB1, RASD2, WNT4, GIT1, ATF6,
SACK1D, PLVAP, KCNJ14, TTPA, KLF4, IHH, GPR83, MINK1, ARHGAP33, EPHA8, REM2, CAMK2N1, CLEC18C, SEBOX, ANO3, MROH5, NR4A3, SLC30A3, FAM90A17, LIF, OSBP2, TSPAN7, TBC1D8, DNHD1, INSL6,
ADCY5, DOCK4, PRADC1, NREP, FRMD6, HS3ST2, EGR4, SCARA5, UVSSA, PIF1, ABCA17P, CHRNA1, PPP3R1, DDX12P, COMMD1, GALNT15, GNRH1, RGS4, SULT1A3, KRT73, COL24A1, SYNPO, CCDC183, DMC1, BGLAP,
CACNG4, TRABD2B, MYL1, CD55, MYOF, MC3R, CENPA, OXGR1, CABLES1, ABI3BP, LRRC37B, CHIA, MERTK, PLA2G4C, AGT, SLC26A5, MAP3K14, CDHR1, WDR38, ST8SIA3, KHDC3L, TLNRD1, COL19A1, ACKR5, CYP2C23P,
MALL, ZNF354B, CKB, PPP1CB, PTK7, ZNF878, CDCP1, GSTM2, TM6SF2, TRPV1, CLNK, STARD10, MOV10, DNAAF1, ERICH3, METTL24, GEMIN8, GPR155, TNFRSF10A, SLC27A3, SSTR2, ODAD3, MEIS2, ACAA1, CCNYL1,
B3GNT3, CLEC12A
